CPC012 HCC515 6H-BRD-A19248578-10.0
Homo sapiens, Enrichr library LINCS L1000 Chem Pert

Set type: genes differentially expressed after treatment with a drug or compound
Resource: https://clue.io/

Up-regulated or higher (27):
- ANKRD12 (ankyrin repeat domain 12)
- ATP6V0A2 (ATPase H+ transporting V0 subunit a2)
- BBIP1 (BBSome interacting protein 1)
- BIN3 (bridging integrator 3)
- CACNB2 (calcium voltage-gated channel auxiliary subunit beta 2)
- CAPRIN1 (cell cycle associated protein 1)
- CASKIN2 (CASK interacting protein 2)
- CCHCR1 (coiled-coil alpha-helical rod protein 1)
- CLN3 (CLN3 lysosomal/endosomal transmembrane protein, battenin)
- EIF2S1 (eukaryotic translation initiation factor 2 subunit alpha)
- EP300 (EP300 lysine acetyltransferase)
- INPP5B (inositol polyphosphate-5-phosphatase B)
- ITCH (itchy E3 ubiquitin protein ligase)
- ITGA4 (integrin subunit alpha 4)
- LDHA (lactate dehydrogenase A)
- NARS1 (asparaginyl-tRNA synthetase 1)
- NCR3 (natural cytotoxicity triggering receptor 3)
- NPEPL1 (aminopeptidase like 1)
- NTRK2 (neurotrophic receptor tyrosine kinase 2)
- PKLR (pyruvate kinase L/R)
- PPP1R14B (protein phosphatase 1 regulatory inhibitor subunit 14B)
- REEP4 (receptor accessory protein 4)
- RREB1 (ras responsive element binding protein 1)
- TCP11L1 (t-complex 11 like 1)
- WNT7A (Wnt family member 7A)
- WSB2 (WD repeat and SOCS box containing 2)
- XK (X-linked Kx blood group antigen, Kell and VPS13A binding protein)

Down-regulated or lower (7):
AURKA CYP2A7 ILRUN NCK2 PSMG1 SH3BP5 ZNF821
